Organism: Mus musculus
Source: Enrichr library RNAseq Automatic GEO Signatures Mouse
Set type: genes differentially expressed between conditions of a GEO RNA-seq study

Up-regulated or higher (250):
9030619P08Rik, A1bg, Abca3, Abcc4, Abcd2, Abhd2, Acnat2, Acot3, Acot4, Acss3, Adh1, Afm, Agtr1a, Ahr, Ahsg, AI464131, Akr1c20, Akr1d1, Alb, Aldh1a7, Aldh3a2, Aldh3b3, Aldh4a1, Amdhd1, Anapc5,
Ankrd13a, Apom, Por, Arrdc4, Asgr2, Asl, Atf5, Atg3, Atxn7l3b, B2m, Baiap2, BC005537, BC021614, BC025446, BC089597, Bche, Bltp3b, Bsg, Btd, C3, C8g, Camkk2, Cbr1, Cbs, Ccl9,
Cd59a, Cdo1, Cept1, Cers6, Ces1b, Ces1c, Chic1, Clec2d, Cmbl, Cmpk2, Cp, Cpq, Crip2, Crls1, Csf1, Csf1r, Cth, Ctsc, Cux2, Cxcl12, Cxcl9, Cyp2a4, Cyp2b10, Cyp2b9, Cyp2c37,
Cyp2c38, Cyp2c39, Cyp2c40, Cyp2d26, Cyp4a10, D130043K22Rik, Dgat2, Dglucy, Dhrs7, Crp, Dock7, Dusp28, Dusp6, Dynlt3, Echdc3, Edem1, Enpep, Esr1, F10, F7, Fads1, Fgl1, Fkbp5, Fmo1, Fmo2,
Gamt, Gas6, Gc, Gbp7, Gdap2, Grn, Gstt2, Gstt3, Gzf1, Hacl1, Hadh, Hectd2, Hexb, Homer2, Hpd, Hsd11b1, Idh2, Ifit1, Igfals, Igfbp5, Itgb5, Itih4, Kctd12, Kif21a, Klb,
Kng1, Kng2, Kyat3, Lcat, Leap2, Lifr, Lipc, Lratd2, Lrp4, Maob, Map4k4, Mapre2, Mat1a, Mbl2, Mgst3, Mki67, Mmd, Mmp14, Mmp19, Mpc1, Mpc2, Mt1, Mt2, Mtss1, Mtus1,
Myo5b, Nav2, Nck1, Ndfip2, Nfe2l1, Nipal1, Nit2, Nnt, Npc2, Nqo1, Nr1i3, Nt5e, Onecut2, Otud7b, P2ry4, Pag1, Papss2, Parp12, Pdlim5, Pgap1, Plpp3, Plpp5, Pls3, Ppm1a, Ppp1ca,
Prlr, Psmb10, Psmb8, Pter, Ptpn9, Pyroxd2, Qdpr, Rcan1, Rdh9, Rfk, Rgn, Rida, Rnf128, RP23-41B18.5, Rtn4, S100a10, S1pr1, Sall1, Samd9l, Sardh, Sbk1, Sdc1, Selenop, Selenow, Septin7,
Serpina6, Serpinc1, Sh3bgrl, Sh3glb1, Shmt1, Sidt2, Ski, Slc16a1, Slc16a5, Slc16a6, Slc16a7, Slc17a4, Slc1a2, Slc22a26, Slc34a2, Slc40a1, Slc47a1, Slco2b1, Smoc1, Spp2, Sqor, St3gal4, St3gal5, Stim1, Sult1a1,
Sult1c2, Sybu, Tcn2, Tent5a, Timd2, Tk1, Tm6sf2, Tm7sf2, Tmem37, Tmem64, Trf, Trim24, Trim25, Trim26, Trim80, Ttpa, Ugt1a1, Ugt1a5, Upp2, Uroc1, Usp40, Vps37b, Wasl, Zbp1, Zfp516

Down-regulated or lower (250):
Tpst2, Abcb10, Aldoc, Cyp4a12b, Nop16, Slc22a28, Gm14387, Slco1a1, Adarb2, Mrpl38, Qprt, Susd4, Ugt2b38, Ncor2, Rarres1, Enpp3, Bcl6, Man2a2, Apoa1, Maml3, Eps8l2, Slc46a3, Paqr7, Mcm10, Slc25a33,
Klf9, Serpina3m, Zfand4, Mup8, Cyp2d9, Zyg11a, Il1rap, Rbbp4, Mup1, Fam171b, Slco1a8, Atp8b1, Ccnyl1, Hyal1, Eif4ebp1, Nectin2, Lama3, Ces4a, Rpap3, Mup-ps19, Mn1, Tmem243, Irf2bpl, Serpina5, Cdk19,
Chlsn, Cyp2u1, Hspb6, Tcaim, Grhpr, Slc49a4, Obp2a, Apol10a, Nat8f5, Adh6-ps1, Ugt1a6b, Insc, Bmyc, Grb10, Scp2, Serpina9, Lrpprc, Serpina3c, Col27a1, Snx29, Mup14, Letmd1, Mup11, Adck5, Abcg2,
Aadat, Lonp2, Slc22a7, Cnppd1, Foxa1, Mgrn1, Keg1, Smad9, Aox3, Gm18635, Pkdrej, Gtf2ird1, Capn8, Adh4, Tmem150a, Xiap, Timm9, Serpina7, Phyh, Phospho1, C6, Etnk1, Osgin1, Cdc42ep5, Mrtfb,
Fbxo21, Slc25a37, Cfap20, H6pd, Cyp2j9, Lims2, Slc35e3, Eif4ebp3, Egfr, C8b, Cyp4v3, Or2y7, Lpl, Hsd3b2, Pfkfb3, Amacr, Fam222a, Mindy3, Etfbkmt, Zfp872, Prkd3, Fmn2, Ugt2b1, Pla2g6, Ephx1,
2510002D24Rik, Cpsf4l, Mast3, Ldhd, Lactb2, Pdilt, Mup21, Scara5, Chst3, Gabrq, Ugt2b35, Kctd15, Mup17, Arl6ip1, Zfp1003, Ces3b, 2810459M11Rik, Gm44578, Lrg1, Tbc1d30, Mtnr1a, Gm12573, Mup16, Serpina1d, Il1r1,
C9, Cyp4a12a, Cblc, Prpf6, Zfp141, Serping1, Plekhg3, Fst, Nudt7, Bok, Unc45a, Ldah, Dsg1c, Arsa, Setd7, Adamts7, NAT6, Bcl9l, Cyp26b1, Nrp1, Ikbkg, Adora1, Aspg, Gse1, Chpt1,
Rbp4, Tmt1a, Pitx3, 2200002D01Rik, Ttc39c, Srd5a1, Dipk2a, Cspg5, Dpy19l1, Zfp445, Cyp2f2, Cyp2c67, Mug1, Hsd3b5, Csad, Hao1, Fmo5, Comt, Klhl2, Appl1, Ugdh, Mup-ps8, Mal2, Elovl3, Alas2,
Odad3, Ell2, Zkscan3, Znrf2, Clu, Gm8893, Gm14421, C8a, Agpat2, Mup7, Adam11, Whamm, Akr1c12, Gstp1, Mup20, Adgrf1, Cldn1, Fstl1, Acsm3, Mapk15, C4bp, Ces3a, Cebpb, Myh10, Pnpla7,
Gde1, Ndufs7, Rcl1, Hspb1, Slc22a15, Atg16l2, Zfp970, Hspa1b, Ociad2, Serpina3k, Trip4, Pard3b, Nox4, Mug7-ps, Atxn2, Grem2, Cyp21a1, Vcl, Ugt2b5, Acsm2, Tspan33, Bmf, Prok1, Ihh, Mup3

Gene set: Liver-Expressed Including Lincrnas Infusion GSE66008 1
Study: GSE66008
